# TRICHLOROETHYLENE 6575 mouse GSE24278 sample 3324

Organism: Mus musculus
Source: Enrichr library Drug Perturbations from GEO
Set type: genes differentially expressed after treatment with a drug or compound
Resource: http://www.ncbi.nlm.nih.gov/geo/

Up-regulated or higher (270):
0610039H22Rik 1700018B24Rik 1700066C05Rik 2310001K24Rik 2310035P21Rik 2310067E19Rik 2610027H17Rik 2900005J15Rik 3110021N24RIK 4930421J07Rik 4930535E02Rik 4930588G05Rik 4931408D14Rik 4933430I17Rik 5830400J07Rik 5830469G19Rik 6030499A19RIK 9330175E14Rik 9430098F02Rik A130019P10Rik A430033K04Rik A730008H23Rik Abcd2 Abcg8 Abhd6
Acaa1a Acaa1b Acot1 Acot3 Acot4 Acox1 Acsf2 Acsl1 Actn2 Adamts4 Adamts6 Afg3l2 AI503316 Aldh3a2 Angptl7 Ankrd23 Arhgap32 Atf3 Atp9a Atxn7l1 Bag1 BC048679 Bche Bckdk Brpf3
C130013H08Rik C730034F03Rik Cacna1s Capn6 Capns1 Cbr3 Ccdc3 Cct7 Cdc37 Cdh24 Cfl1 Chrna2 Cidec Cish Ckm Cldn2 Cma2 Cnga2 Cox6a2 Cpt1b Crat Cry2 Csrnp1 Cyp2a22 Cyp4a10
Cyp4a12b Cyp4a14 Cyp4a31 D130060J10Rik D230040A04Rik D930017J03Rik Dcdc5 Ddb1 Ddias Dkkl1 Dnai1 Dnajb8 Dsp Egr2 Epgn Ephx1 Erc2 Esm1 Evx2 Fam110c Fam180a Fam186b Fam219aos Fbxl9 Fgf21
Fkbp8 Fmo4 Fos Ftl1 Gadd45a Gapdh Rgs16 Gk Gm11767 Gm12689 Gm15247x Gm5589 Gm7104 Gpat3 Gpnmb Gpr34 Gss Gsta2 Gstm4 Gstt2 Gsr H2-M10.2 Hadha Hhipl2 Hmga2
Hsd17b11 Hsdl2 Hsf4 Hsp90ab1 Hspb1 Iigp1 Il1rl1 Il1rn Irx6 Jmjd4 Kifc5b Kiss1 Klhl1 Krt23 Krtap21-1 Krtap6-1 Krtap9-1 Lcn10 Lepr Lgals4 Lgals6 Lrch3 Lrrn4 Mab21l2 Maff
Meig1 Mgll Mt1 Mthfd1l Mvp Myh2 Myh4 Myh7 Myh8 Myl2 Myot Myoz1 NAT6 Ncstn Nkain3 Nlrc5 Nlrp3 Nmrk2 Myc Nol3 Nqo1 Nrdc Ntf3 Oplah Or11g25 Or14j6
Or2b2 Or2z9 Or3a10 Or4b12 Or4e5 Or4k36 Or4p23 Or51aa5 Or56b2 Or5m13b Or5p80 Or6c1b Or6c68 Or6c74 Or8g2b Or8k27 P2ry1 P4hb Pawr Pcdhb18 Pcsk4 Pdzd7 Per3 Phlda1 Pla2g6
Plaat5 Ppp1r27 Ppp1r3g Prr5 Psmd2 Ptafr Pzp2 R3hdm4 Rad51b Radx Rbm3 Rhox5 Rnf186 Rpl9 Rps12 Rspo1 Rtbdn S100a3 Samd10 Serinc2 Serpina7 Serpine1 Skic2 Slc16a5 Slc22a21
Slc22a5 Slc25a30 Slc25a42 Slc35d1 Slc3a2 Slc48a1 Slc49a3 Slc6a16 Snord35b Socs3 Sofu1 Sprr1a Stk26 Ston1 Sulf1 Tef Terc Tesmin Tgm1 Tgm2 Thbs1 Themis Tle5 Tmod4 Tnfsf13b
Tnnt3 Tox Trp53-ps Txnip Ube2m Ubqln4 Upk1b Upk3b Usp2 Usp5 Vmn1r79 Vnn1 Vps37d Wdr93 Wee1 Wfdc3 Zfp395 Zfp810 Zswim5

Down-regulated or lower (330):
Rbm15, Tet1, Colec10, Abtb2, Notumos, Idi1, Derl2, Aurkb, Pik3c2g, Aqp6, Cltrn, Gata3, B230311B06Rik, Xlr4b, Saa2, Gm2381, Lgr5, Mug7-ps, Srd5a1, Serpina12, Adh6-ps1, Arl4d, Sft2d1, Acss2, Slc51b,
Mrc1, Ptpn22, C530036F05Rik, Itgb8, Dct, LOC100049077, Lhx1, Orm3, Lncbate1, Mad2l2, Cldn8, AY036118, Cdc20, Thrsp, Grin3b, Enox2, Tff3, Pklr, Inhba, Lonrf3, Avpr1a, Mmgt2, Dio1, Or1j13, Prkg2,
Ahr, Gask1a, Aoah, Cfhr4, Ropn1l, Hsbp1l1, Lrrtm1, Fdps, Ear6, Ppp1r14d, Shld2, Cd55b, Aurka, Pla1a, Rbm12, BC029214, Prr14l, 9530010C24Rik, Mest, Antxr2, Dnase1l3, Slc17a4, Col5a3, Hyou1, Tram1l1,
1810008I18Rik, Ccnb1ip1, Klb, Cttnbp2, Ca3, Neu3, 4921534H16Rik, Dio3, Folr2, Bcl3, Meis3, Gpr65, Smad7, Mgarp, Sucnr1, Tex26, Lhx6, Rdh11, She, Asgr2, Ndc80, Tnrc18, 3110045C21Rik, Fam222a, Rbm14,
9830163H01Rik, Cyp4f14, Mchr1, Tlr2, Snai2, Slc6a15, Amdhd1, Phkg1, Ube2t, Lrtm1, Cyp2c40, 9430079G20Rik, H2bc4, Tmsb15l, Cpb2, Ttf2, Spic, Leap2, Rmrp, Tcim, Kif23, Cyp2g1, Rn28s1, Cd209f, Mup6,
Cth, Trpv6, Slc30a10, Cfap20dc, Kynu, Chst7, Rdh5, Tmem218, Klk1b21, C130081A10Rik, Scn1a, Gins1, Ptgs1, Sdr9c7, Jsrp1, Nat8f5, Ppp1r3b, Cdkn3, Rnf144b, Rgs1, Clec4b1, Spdyaos, Tmem39a, Zfp280c, Arhgap6,
Tbx3, Kif20a, Cd300e, Zfp773, Gls2, Ly96, Treml4, Cfhr2, Sfmbt2, Masp2, Cenpa, Pola1, C87414, Slamf9, Zfp607b, Leo1, Dhrs7c, Cftr, Htr3a, Htra4, Or6n2, Scimp, Cenpi, E130120C16Rik, Lrmda,
A930018M24Rik, Fhip1a, Melk, Ipcef1, Trim12a, Gabrg3, Neb, Marchf4, Timd4, Msmo1, Stc1, Gna14, Ifit1, Mfsd6l, Or14j3, Sult2a7, C8b, B3galt5, Adgre4, Slitrk4, Marco, Cyp7a1, Col4a5, Mgl2, Hamp2,
Klra2, Sncb, Vsig4, Ces2e, Ifi44, Pnpla3, Slc46a3, Or14j7, Omd, Saa3, Lrit1, Adgrf1, Tfpi2, Ceacam2, Clec2d, Rtp3, Chrna1, Apol7a, Chrdl2, Grk5, Dcaf12l1, Snord33, Cxcl13, Gm5577, Top2a,
Ece1, Cdc7, Cks1b, Zfp948, Arhgef39, Mid1ip1, Celsr1, Etnk2, Ccl11, Hoxd10, Ttc39c, Hoxc10, Ucp3, Grin2d, Zfand4, Acp3, Inhbe, Cyp2r1, Lcp2, Orm1, Ube2u, AI182371, Pira2, Gm19522, Nsdhl,
F13b, Tfec, Itgb3bp, B3galt2, Slc9b2, Snhg14, Hexim1, Vasn, Cenpe, Lpar5, 1700028E10Rik, Elovl6, C1qtnf3, Hmmr, Krt1, Vcf2, Ern1, Coch, 9530039L23Rik, Fasn, Nckap5, Lrrc19, Riiad1, Spin2c, Mypn,
Rmdn2, Supt16, Tmigd1, Dydc2, Irs1, AW495222, Tm7sf2, Cphx1, Nxpe2, Tiam2, Wdr76, Bhmt2, Cks2, Rasgrp3, Nrxn3, Tff1, Gsdme, Parvb, Prap1, Sult1b1, Nsl1, BC006965, Kcnj11, P2rx5, Afg2a,
Mcub, Wnt2, Gngt1, Brinp1, Lcn12, Dnal1, Pax8, Mgmt, Kif20b, Meiob, Shroom1, Dexi, Apol9a, Gm5134, Esr1, Sspo, Adgre1, Lrrc25, Oxnad1, Pate5, Fpr1, Fpr2, Slc19a2, Foxn2, 3110035C09Rik,
8430406M14Rik, Fam25a, Zfp691, Saa1, LOC102635020

Study: GSE24278
